KLF5 (DataSet_03_148)
Homo sapiens, KnockTF

Method: differential expression after knockdown or knockout of a transcription factor or cofactor; direction is not given

Most changed genes, in the source's order (500):
GZMB, SOX2, CLIC3, DIO3, CH25H, ITGB7, PTGDS, KRTAP3-2, KRTAP3-1, FGF18, C19orf33, TMEM176A, MUCL1, MIR1915HG, TNC, SPON2, MISP, ZNF556, KLF5, ADIRF, NGFR, LCN2, COL16A1, SRPX, DIO3OS,
ABCC3, ZCCHC24, NCF2, UCA1, LTB, MYBPH, IGFBP3, NPW, WNT10A, NEK6, ZNF831, TMEM176B, C19orf12, FOLR1, MID1, CDKN1A, CD70, S100P, ABLIM2, BTBD16, NRAS, GALNT16, PCDHGA8, AXL, ALPP,
CHST8, SMIM15, RFFL, FGF20, KLK1, EPB41L1, DDAH2, ITGB4, RCSD1, NEBL, NMRAL2P, NKX2-1, GPR158, FXYD3, WSB2, REV3L, ADAMTS8, IL27, TPRG1, TMEM45B, SULF2, IGFBP6, LGR6, LCK, CHI3L1,
EDAR, LAPTM5, TNNC1, CASP7, CALB1, S100A10, KLK10, ELF3, SPON1, KRT20, LIN52, PMP22, GRIN2D, DKK1, NMNAT2, PTK6, POU3F3, PDE8B, AIRIM, TNFRSF6B, WNT11, COL9A3, HSPD1, KRT13, POU3F2,
GADD45B, DNAAF19, TACSTD2, SENP2, DNAJC12, BASP1, KIF26A, SRPX2, EMP1, NKX2-8, ARHGAP22, SIT1, LOC100131138, HKDC1, LINC00479, CRIP1, MICAL2, AP3B2, DKK4, SEMA3B, PSG11, SAA4, PSG7, POU2AF1, S100A3,
CAMKV, ETFRF1, CDKN1C, TMPRSS5, KRTAP1-1, KCNJ4, NANOS1, CALHM3, IFI27, B3GNT3, FXYD4, MEX3B, EDN2, TREML2, BIRC3, PRSS33, PIGZ, CLDN4, SEC23A, SDC4, KRT15, PRSS36, SPRY2, GEM, DPEP1,
SLPI, VSIR, RAB36, S100A11, CROT, SYNE3, CXCR4, SERTAD4-AS1, C1orf116, AHNAK2, PSMG3-AS1, NNAT, STK40, SLC48A1, TOMM20L, EFNB1, LGALS1, BMP6, DHRS2, DENND1C, ARHGAP18, APOBEC3G, PRDM13, MAT1A, SCARA3,
EGR4, RHOBTB1, ZNF77, ADGRB1, HES2, GAREM1, TMEM125, ANO1, TSPAN8, PPP1R1B, STOM, PNMT, RUNX1, MVP, KRTAP5-8, TMEM139, BMP2, IL11, CTHRC1, TSPAN1, ENTPD8, LOC284344, FABP6, SATB1, PSKH1,
RAB11FIP2, SGK1, ACVR1C, GCGR, G0S2, TCHH, LOC100128361, ZNF177, TMEM204, RAPGEF3, KCNIP4, TFF2, UGCG, HOXB2, CAPN8, COX6B2, LAMC2, AREG, PADI1, SMIM14, CSF1R, SNAI1, LPAR5, TSPAN2, LRRIQ3,
CACNA2D4, BATF, L3MBTL3, TGDS, ZNF606, SLC52A3, CAMK2B, LAMP3, LSP1, LINC00339, TINAGL1, FGF19, BCL2L1, MAFA, NR1D2, LYPD1, POLR3G, HBQ1, ZNF554, ZCCHC18, TPK1, ADPRHL1, ANXA8L1, PTPN13, UBXN8,
CKB, MTFR1L, FZD10, CFAP144, KLF2, FSTL3, IFI6, SLC25A40, MEIS3, RAB23, CALCA, RBPMS2, CNN3, DAAM2, GPRC5A, NRXN3, STAMBP, IL13RA2, EHBP1L1, KLHL15, VAV3, CBX7, CRIPTO, C1QTNF2, SUZ12P1,
GAS2, LOC400236, LOC415056, KRTAP19-1, NLRP11, TUFT1, POLR1G, PPARGC1B, DCLK1, RAC3, STEAP1, UPP1, MCF2L, SMURF2, EPS8L3, S100A2, LMNA, TNFAIP2, MYEOV, ADRA1B, ZNF426, EGFR, MAP1B, FAM209A, ITGA3,
FGFBP3, EMP3, MORC3, MDK, TTC7A, NEDD4, UCP2, KRTAP2-4, RNF149, TNS4, ALS2CL, CLEC3B, MAP3K8, MICA, ANKRD1, EFCAB7, ADAM8, CALCOCO1, FLJ22536, HSDL1, CSRP2, CHCT1, ZNF573, RAB37, STARD10,
KBTBD11, C2, RRM1, PLXND1, TULP1, GLI1, SAA1, RNF122, USP45, MPPED1, DDC, TWSG1, STX1B, UBE2G2, VIPR1, S100A4, TOR4A, MYO15B, KATNAL1, ASPNAT, CYP24A1, EMX2, OSBPL5, GJB1, ZNF185,
FMNL1, SAPCD1, HHEX, FGFBP1, ZNF385A, MRPL34, WWC3, MRPL50, ARL8B, ZHX1, SLC7A4, TNFSF9, C20orf96, ADIPOR1, CA2, NOD2, ADGRL1, CABLES1, BATF3, COL13A1, LYPD5, ZNF652, ZNF594, ABCA17P, TMPRSS4,
NEU1, PRPH, CNIH3, FAM217B, KLRG2, TMEM92, INHBA, LOC389634, TMEM38A, GALNT9, CLDN12, VSNL1, ANXA3, CALML4, BATF2, AGRP, JUP, AOC1, GON7, APOBEC3C, MYOM1, KCNJ5, KLRC4, TBPL1, MBOAT1,
TMSB15B, RAB31, ZBTB38, RPIA, BMP5, PTHLH, PELI1, FOS, IRS1, SMOC1, PSG1, GDPD3, MYCBP2, PSG6, CADM1, SLC2A3, MBIP, LAMB3, TNR, AHNAK, TESK2, ACTL8, ADGRE2, RRAS, MIS12,
LEMD1, SEMA3A, NOS2, BOP1, CRYM, PSMB8, TLE1, TNNT1, TICAM2, SORCS2, NKX6-2, STMN3, MXRA8, DEFA5, KDM7A, IL1R2, TJP2, TSGA10, CDH1, GPT, ADAMTS10, PTH2, LASP1, SNAP23, FIBCD1,
FAM43A, STING1, KCTD18, MGAT4A, SPEG, SOX4, PSMB9, NPM3, FAM89A, KRT86, NCOA4, MSLN, PCOLCE2, DYSF, SEMA3F, PLAC1, MUC1, TSN, GRB2, KDELR3, ANO7, SKP2, LRP12, TMEFF2, NPPC,
MFSD11, MMP7, PSG3, PRELID3A, SEMA3D, OPTN, CRACR2A, BARHL2, ORMDL1, SLC2A14, GBP3, SIN3B, CHSY1, ZBTB20, PHLDA3, ISOC1, HSPB3, GSN, USP40, TANC1, ARPC1B, KIF3A, LGI3, IL32, NRIP3
